Organism: Homo sapiens
Source: Enrichr library RNAseq Automatic GEO Signatures Human
Set type: genes differentially expressed between conditions of a GEO RNA-seq study

Up-regulated or higher (250):
AC025335.1, ADM, ADPRM, AGGF1P2, AIRIM, AJUBA, ALKBH2, ALOX12B, APOLD1, ARL14, ARL14EP, ARMC5, ARRDC4, ASPHD1, ATXN7L2, BLOC1S4, BRF2, BRIX1, BYSL, C11orf68, C18ORF21, C19orf25, C19orf48P, C19orf73, CCDC59,
CCDC71, CCN1, CCN2, CDC42EP2, CDK5R1, CENPBD1P, CFAP65, CFAP68, CITED2, CLP1, CLTRN, COA4, COA7, COIL, CSKMT, CYP26A1, DBIL5P, DDTL, DGAT2, DMKN, DNAJC14, ECE2, EDN1, EFNA3, EIF1AD,
EIF4A2, ELAC1, ELOVL3, ENC1, FAM156A, FAM218A, FAM86C1P, FAM86C2P, FAM86EP, FANCF, FAR2P2, FDXACB1, FEM1A, FOSL1, FOXC1, FSAF1, GBX2, GEMIN2, GEMIN6, GNL3, GPATCH3, GPATCH4, GRPEL1, HASPIN, HOXA3,
HOXD1, HPDL, HYLS1, IBA57, ID1, IRF1, KLHL31, LCMT2, LENG1, LENG9, LHX6, LIPT1, LYAR, MAK16, MED28, MED7, MEIS3P2, MEPCE, METTL18, MIDN, MPHOSPH10, MRM2, MRPL32, MRPL36, MRPL46,
MRPS17, MRPS18C, MSL3B, MSX2, MTERF1, MTX3, NAPSB, NCBP2, NCBP2AS2, NDUFAF4, NGDN, NIFK, NIP7, NKIRAS2, NKX1-2, NLE1, NOB1, NOCT, NOL6, NOP16, NOP56, NOS2, NR2C2AP, ORC6, OSGIN1,
OXLD1, PET117, PIGW, PLD6, PLK2, POLR1C, POLR1G, POLR2H, POLR3C, PPAN, PPP1R15A, PPRC1, PRDM13, PRR3, PSMG3, PSTK, PTRH2, PUS3, RABGGTB, RBAK, RCOR2, RGS16, RIOK1, RIOK2, RND3,
RP5-1028K7.3, RP5-850E9.3, RPF1, RPP25, RPP38, RPP40, RPUSD2, RTL10, SDE2, SDR42E1, SENP8, SMIM15, SNIP1, SNRNP27, TAF1D, TENT5B, THAP7, THG1L, THUMPD2, TIGD1, TIGD6, TIMM17A, TIMM8A, TMEM177, TMEM185B,
TNFAIP3, TNFRSF12A, TOE1, TRAM1L1, TRIB1, TRIM13, TRMT10C, TRMT5, TRMT61A, TSR1, TVP23B, TWNK, TYW2, UFSP1, UQCC3, UQCC4, UTP3, WNT10A, WNT10B, YOD1, YRDC, ZBED8L, ZBTB24, ZBTB45, ZBTB9,
ZCCHC3, ZIC5, ZNF114, ZNF121, ZNF134, ZNF16, ZNF18, ZNF180, ZNF184, ZNF195, ZNF2, ZNF200, ZNF202, ZNF22, ZNF229, ZNF23, ZNF239, ZNF267, ZNF296, ZNF3, ZNF317, ZNF331, ZNF34, ZNF35, ZNF354B,
ZNF394, ZNF408, ZNF416, ZNF473, ZNF480, ZNF502, ZNF550, ZNF561, ZNF567, ZNF581, ZNF584, ZNF624, ZNF639, ZNF646, ZNF696, ZNF7, ZNF766, ZNF784, ZNF8-ERVK3-1, ZNF805, ZNF830, ZNF879, ZNF92, ZSCAN12, ZSCAN21

Down-regulated or lower (250):
ABHD3 ACAT2 ACO1 ACSL4 ACSS2 AK5 AKR1A1 AMFR ANK2 ANKRD9 ANO6 AOPEP APPL2 ARHGAP18 ATP2C1 ATP6V1H ATP9A BAAT BBS9 BCAS3 BCR BMAL2 BMPR2 C12orf75 C14orf132
C1orf21 C5 CACNA2D1 CADM1 CAMSAP1 CD44 CD99L2 CDC14B CDC50A CDH19 CDK19 CES1 CLCN7 CLIC4 CPNE1 CRACD CREB3L2 CTSB CUL4B CYBRD1 CYP51A1 DENND4A DHCR7 DHRSX DOCK10
DOCK4 DPYD EBF1 EBP ECPAS EDARADD EEA1 EEIG1 EFR3B ELOVL6 ELP1 EMB EPAS1 EPB41L4B EPG5 EPHB2 EPS8 ERP44 ESYT1 ETNK1 EXOC6B FADS1 FADS2 FAM120A FAM167A
FDFT1 FDPS FNDC3A FNIP1 FOCAD FOXN3 FOXO1 FUT8 GABRB3 GALNT13 GFRA1 GLB1 GPR107 GPRIN3 GRB10 GRIN2B GRN GUCD1 GYG2 HAVCR1 HERC5 HGSNAT HLCS HMGCR HNF4A
HPGD HSD17B12 HSD17B7 HSDL2 HSPA1A HTRA1 HYCC1 IARS1 IDH1 IDI1 IGF1R IGSF3 IL13RA1 INSIG1 INVS IPO8 IQGAP1 ITM2C ITPR2 KANK1 KCNMA1 KIAA0319 KLF12 KLHL24 LAMP2
LDLR LIPA LPAR1 LPIN1 LPIN2 LRP11 LRRC37A16P LSS LYN LYST MAML3 MANBA MAP2K6 MAP3K5 MAP7 ME3 MEGF9 MICU1 MMAB MON2 MPDZ MSMO1 MVK MYO6 NALCN
NAV2 NCOA2 NFIA NIBAN2 NNT NPY2R NSDHL PACS1 PAPPA PARD3 PARP14 PARVA PBX3 PCNX2 PCSK9 PCYOX1 PCYT2 PDGFD PDK4 PDXK PEPD PLCXD3 PNPLA8 PPP3CA PRICKLE2
PRKAA2 PRKACB PRTFDC1 PRXL2A PSD3 PSPH PTBP3 PTGFRN PTPA PTPN3 PTPRK RAB5B RABGAP1 RAP1GDS1 RERE RHOBTB3 ROR1 RRAGD S100A4 SAP30L SCARA5 SCD SFMBT2 SGCD SLC17A5
SLC22A3 SLC2A13 SLC35D2 SLC39A10 SLC39A8 SLC44A1 SLC6A9 SLC71A2 SLC9A7 SMARCA2 SNAP25 SNRPN SNX30 SORT1 SPECC1 SQLE SQOR SREBF2 ST6GAL1 ST6GAL2 ST7 STARD4 SUSD1 SWT1 SYT1
TANC2 TBC1D16 TBX18 TDRD7 TDRKH TLCD4 TMEM245 TOM1L2 TRIB3 TRIM9 TRPA1 TRPC6 TTC28 TTC3 UGT1A9 VAT1 VPS13C VPS35L WBP1L WIPF1 WWC3 XPR1 ZDHHC2 ZNF618 ZSWIM6

Gene set: Downregulated Influenza Pa-X Ribonuclease GSE120183 7
Study: GSE120183
